Organism: Homo sapiens
Source: Harmonizome dataset Carcinogenome Chemical Perturbation Carcinogenicity Signatures
Set type: small molecule perturbation
Association: gene-small molecule perturbation associations by differential expression of gene following small molecule perturbation
Measurement: gene expression by L1000 assay

Increased expression (23):
STIMATE GSTZ1 PNKP LOC122526780 P4HTM ALDOC NOTCH1 BPHL CYCS E2F2 ABCC5 PPARG ECH1 MAP7 HDGFL3 TIAM1 CEBPD LPAR2 IKBKE IKZF1 DDX42 KLHL9 DYNLT3

Decreased expression (21):
- ITFG1 (integrin alpha FG-GAP repeat containing 1)
- PCNA (proliferating cell nuclear antigen)
- YME1L1 (YME1 like 1 ATPase)
- TUBB6 (tubulin beta 6 class V)
- DNAJA3 (DnaJ heat shock protein family (Hsp40) member A3)
- CCNB1 (cyclin B1)
- ACOT9 (acyl-CoA thioesterase 9)
- HERPUD1 (homocysteine inducible ER protein with ubiquitin like domain 1)
- TARBP1 (tRNA guanosine 2 -O-methyltransferase TARBP1)
- VDAC1 (voltage dependent anion channel 1)
- TRIB3 (tribbles pseudokinase 3)
- ITGB1BP1 (integrin subunit beta 1 binding protein 1)
- CCNB2 (cyclin B2)
- CRK (CRK proto-oncogene, adaptor protein)
- PSRC1 (proline and serine rich coiled-coil 1)
- PRSS21 (serine protease 21)
- NRIP1 (nuclear receptor interacting protein 1)
- SYNGAP1 (synaptic Ras GTPase activating protein 1)
- LDHD (lactate dehydrogenase D)
- RBM34 (RNA binding motif protein 34)
- MAPK13 (mitogen-activated protein kinase 13)

Gene set: CRCGN010_HEPG2_24H:G19
pirinixic-acid 40.0 um perturbation at 24 h in HEPG2 (Carcinogenome)
